Organism: Homo sapiens
Source: Enrichr library LINCS L1000 Chem Pert
Set type: genes differentially expressed after treatment with a drug or compound
Resource: https://clue.io/

Up-regulated or higher (13):
- ABL1 (ABL proto-oncogene 1, non-receptor tyrosine kinase)
- ARMH3 (armadillo like helical domain containing 3)
- CBFA2T2 (CBFA2/RUNX1 partner transcriptional co-repressor 2)
- CCKBR (cholecystokinin B receptor)
- CD4 (CD4 molecule)
- CHRDL1 (chordin like 1)
- CLCNKB (chloride voltage-gated channel Kb)
- DSG2 (desmoglein 2)
- GNB5 (G protein subunit beta 5)
- NAXD (NAD(P)HX dehydratase)
- NOTCH1 (notch receptor 1)
- PCLAF (PCNA clamp associated factor)
- RETREG2 (reticulophagy regulator family member 2)

Down-regulated or lower (15):
- ABHD2 (abhydrolase domain containing 2, acylglycerol lipase)
- AOX1 (aldehyde oxidase 1)
- ARHGAP25 (Rho GTPase activating protein 25)
- ASF1A (anti-silencing function 1A histone chaperone)
- ASIC2 (acid sensing ion channel subunit 2)
- ASPN (asporin)
- CACNA1I (calcium voltage-gated channel subunit alpha1 I)
- CNGB1 (cyclic nucleotide gated channel subunit beta 1)
- CREB3L1 (cAMP responsive element binding protein 3 like 1)
- HLA-DMA (major histocompatibility complex, class II, DM alpha)
- HSPG2 (heparan sulfate proteoglycan 2)
- KNOP1 (lysine rich nucleolar protein 1)
- LINC01565 (long independently transcribed non-coding RNA 1565)
- NMT1 (N-myristoyltransferase 1)
- PHC1 (polyhomeotic homolog 1)

Gene list: CPC001 VCAP 6H-rs 504393-10.0
